CPC006 PC3 6H-nf-kb activation inhibitor ii, jsh-23-6.0
Homo sapiens, Enrichr library LINCS L1000 Chem Pert

Set type: genes differentially expressed after treatment with a drug or compound
Resource: https://clue.io/

Up-regulated or higher (26):
CLN3, PTK2B, ANK1, HCG4B, CAPRIN1, FKBP1A, ADGRE5, ATP2A3, EP300, DYNC1LI2, ZSWIM1, CNOT6, EAF2, BSPRY, POU4F2, HSPH1, ZWILCH, PEA15, BNC2, IGHM, GGCX, CIB2, CASKIN2, DICER1, MELK,
INVS

Down-regulated or lower (18):
- AHR (aryl hydrocarbon receptor)
- AMDHD2 (amidohydrolase domain containing 2)
- AP1M2 (adaptor related protein complex 1 subunit mu 2)
- ATF1 (activating transcription factor 1)
- ATP6V0A2 (ATPase H+ transporting V0 subunit a2)
- CCHCR1 (coiled-coil alpha-helical rod protein 1)
- DLEC1 (DLEC1 cilia and flagella associated protein)
- GFAP (glial fibrillary acidic protein)
- GP2 (glycoprotein 2)
- HNRNPH3 (heterogeneous nuclear ribonucleoprotein H3)
- KLHDC8A (kelch domain containing 8A)
- MFNG (MFNG O-fucosylpeptide 3-beta-N-acetylglucosaminyltransferase)
- NTRK2 (neurotrophic receptor tyrosine kinase 2)
- OGT (O-linked N-acetylglucosamine (GlcNAc) transferase)
- PGM5 (phosphoglucomutase 5)
- PRAF2 (PRA1 domain family member 2)
- RASGRF1 (Ras protein specific guanine nucleotide releasing factor 1)
- TOR1A (torsin family 1 member A)
